Protriptyline
Homo sapiens, Enrichr library LINCS L1000 Chem Pert Consensus Sigs

Set type: genes differentially expressed after treatment with a drug or compound
Resource: https://maayanlab.cloud/sigcom-lincs/#/Download

Up-regulated or higher (248):
ABCC3, ABHD2, ACAT2, ACO1, ACOT13, ACSF2, ADCY1, ADGRG2, ADO, AGR2, AHNAK2, AKR7A2, ALDOC, ANKRD10, ANXA3, ANXA4, ARHGEF40, ARPC1B, ASNS, ASS1, BANK1, BEX1, BHLHE40, C1S, CAMK2N1,
CAPG, CBX7, CCL19, CCNB1, CD40, CD46, CD83, CDH1, CDK5RAP3, CDKN1C, CEACAM5, CEACAM6, CHRDL1, CILP, CNPY3, COL6A2, CRISPLD2, CRYL1, CSRP1, CST1, CST3, CSTB, CTSH, CTSK, CTSL,
CXCL10, CXCL9, CYP26B1, CYP51A1, DBI, DDIT4, DHCR24, DHCR7, DNAJA3, DNAJB6, DST, EBP, ECM1, EDNRB, EEIG1, ELOVL6, ENO2, ENPP2, ERG28, ESYT1, FABP7, FADS1, FAHD2A, FAM162A, FBLN1,
FDFT1, FDPS, FEZ1, FGF13, FGL2, FN1, FOXN3, FXYD3, FZD5, GALC, GALNT12, GAS7, GCNT3, GDF15, GM2A, GNE, GNPDA1, GPNMB, GPR137B, GRN, GSDMB, GSTK1, GZMK, HEPH, HLA-DMB,
HLA-DOB, HMG20B, HMGCR, HMGCS1, HOXB7, HPGD, HSD17B7, IDH1, IDI1, IL11RA, IMP3, INSIG1, IRS1, IRS2, ISLR, ITGB4, ITGB5, ITPR3, JARID2, KIAA0930, KLHDC2, KRT19, L1TD1, LAMA3, LASP1,
LCK, LEF1, LGALS1, LGR5, LPCAT1, LPIN1, LSS, LXN, LYZ, MAN1C1, MARCKSL1, ME1, MFAP4, MGLL, MLPH, MS4A1, MSMO1, MSRA, MUC5B, MVP, NKG7, NOTCH2NLA, NPC2, NPIPB3, NPY1R,
NRCAM, NRN1, NSDHL, OLFM4, OLFML3, ORAI3, OSBPL10, PAN2, PARP4, PCYT2, PFKP, PHLDA2, PHYH, PIGV, PIP5K1B, PITPNC1, PLPP3, PROM1, PRSS3, PRUNE2, PSIP1, PTCH1, PTGDS, PTGER4, PTPRG,
PUDP, PXN, PYGB, QPCT, QPRT, RAB32, RAB33A, RAB5B, RAMP1, RHOBTB3, RNF128, RNF5, RRAGD, S100A14, S100B, S100P, SAMD4A, SC5D, SCD, SDCBP, SERPINB1, SERPINE2, SERPINF1, SERPINI1, SKAP2,
SLC15A2, SLC19A2, SLC25A1, SLC2A6, SLC38A10, SLC46A3, SLC67A1, SMC1A, SNX10, SORD, SORL1, SPG21, SPINK4, SPINT2, SPRY2, SPRY4, SQLE, SQSTM1, STAT6, STK39, SULT1C2, TBC1D16, TCN1, TFF1, TFF3,
TGFBI, TGM2, TMEM97, TNC, TNS3, TOX, TPP1, TPSAB1, TPSB2, TRIB2, TRIM29, TSPAN13, TSPAN8, VAMP1, VAT1, VCAM1, VCL, VEGFA, VGLL4, VPS13C, WLS, WWOX, ZCCHC24

Down-regulated or lower (247):
FRMD4B, ABCG1, MYB, YIPF5, POSTN, LAPTM5, MED17, OAS2, CIAO3, RAB6A, SPP1, RGS10, ARF4, DLX2, NTRK2, PBX3, PEG10, CRLF1, TWSG1, EIF3J, TLR4, AK1, PSMC3IP, ANPEP, BEX4,
BST2, AASDHPPT, ITPR1, KCTD20, PRPF4, SPRR2B, NID1, MYCBP, PRKCH, GNA13, MOB4, NIP7, GLIPR1, U2AF1, TRAM1, TREM1, SS18, ABHD17B, RAD23B, ID3, E2F2, FHL1, AREG, GLTP, DTL,
DUSP1, HLA-DQA1, DNAJB4, VNN1, WNT5A, HERC6, SYNCRIP, DPYD, ZNF430, NNAT, SESN1, NELL2, TAGLN2, FNBP1L, LPL, GPR88, CHIC2, MAP1LC3B, CCN2, PALMD, PDGFC, BCAT1, CALCRL, MAGOH, FMO1,
TMC5, NUSAP1, DACH1, PPP2R1B, PRIM2, CD36, GNL3, EIF5, EXOC5, CLEC2B, MEF2C, YBX3, KRT14, NAT1, EXO1, YME1L1, PDE4B, YRDC, ARHGAP29, CGRRF1, HBEGF, IFI16, CXCL8, HIP1, KRT15,
USP7, AZIN1, SRSF1, AKIRIN1, SCYL2, GNAI3, GDE1, ATF3, DEFB1, MRPL13, HIPK3, CALML3, GOT1, CRYAB, PRNP, NFKBIA, IL1B, MCM10, CAPZB, OLR1, MAOB, FSD1, AIDA, EFEMP1, ERG,
MANF, MRTO4, CRABP2, OXTR, FOSB, PDZK1IP1, TCEAL9, EOGT, BSPRY, ATAD2, DONSON, WDR3, RSL1D1, TRPS1, CD74, COL3A1, SLC7A11, LRRFIP2, CA12, GABPB1, RCBTB2, NDC1, NETO2, FABP4, ADIPOQ,
SRSF10, CXCL2, ID1, SDC2, TWIST1, ITGAE, FOXL2, S100A7, STAT3, CCL20, PMCH, SEMA3C, CXADR, CPM, SMC2, GASK1B, RCAN1, CLDND1, PDE8B, CD52, SULF1, NR4A2, TPRKB, MMP1, VTCN1,
CLDN8, PMAIP1, DDX3Y, RECQL, RPS4Y1, SERPINA3, RBBP8, CYCS, MLF1, SNAPC1, PPME1, PRKAR2B, KDM5D, TYMS, APBB1IP, HAT1, FKBP5, POGLUT2, THBS1, MT1E, TGFBR2, GABRP, ISG20L2, GOLT1B, UBE2E3,
CAVIN2, PTBP3, HLA-B, KRT23, GPER1, SSBP2, RAD51, MCL1, RFC5, F2RL1, TFPI2, CDC45, TFCP2, UBR5, IL27RA, SMAD1, RGCC, TCP1, PSTPIP2, TAF9B, SLC43A3, SH3TC1, KMT5A, MED6, CRK,
BTG3, RDX, RAD51AP1, TNFAIP3, CYBRD1, DEGS1, EHF, NOD2, LRRC17, S100A8, SRGN, EREG, INTS7, EIF1AY, GNAI1, NVL, ZNF207, NOLC1, SLC16A1, GPM6A, NUDT21, PRMT1
